# CPC008 HT29 6H-BRD-K16618170-10.0

Organism: Homo sapiens
Source: Enrichr library LINCS L1000 Chem Pert
Set type: genes differentially expressed after treatment with a drug or compound
Resource: https://clue.io/

Up-regulated or higher (9):
ABCC8 ADA BID C2 CDH2 CYP2A7 DCUN1D4 IL6ST KAZALD1

Down-regulated or lower (10):
AMDHD2, APMAP, ATP1B1, CARMIL1, CGA, IL22RA1, ITGA8, KLHL26, NOS3, OR10J1
